Silenced gene: ACSM6
Species: Homo sapiens
Database: CM4AI KOLF21J CRISPRi Gene Perturbation Atlas, Harmonizome

Up-regulated genes (233):
ABCA4 ABCB5 ABTB1 ACOXL ACTL8 ADRB1 ADSS2 AKNAD1 AKR1C1 ALOX15B ALX3 ANGPTL4 APOBEC3A AQP7 AR ARHGAP40 ARL5C ASB15 ASB4 AVEN AVP AZIN2 BAAT BARHL1 BTBD19
C15orf62 C1orf105 C1QL3 C1QTNF9 C6orf58 CACNG1 CACNG7 CARD14 CARNS1 CCDC17 CCDC78 CCDC9B CCR3 CCR4 CCR8 CD160 CD163 CD8A CDS2 CEACAM5 CISH CLDN16 CLDN22 CLIC5 CLIP4
CLSTN1 CNGB1 CNIH1 CX3CL1 CXCR5 CYP2E1 DCN DCST1 DCTN6 DEFB4A DICER1 DIRAS2 DMRT2 DNAJB12 DOCK3 DOK2 DPPA3 DRICH1 DSG1 EEF1D EFHB ELOVL3 ENTHD1 EOMES FABP2
FAIM2 FAM149B1 FAM221B FAS FBXO15 FGF4 FGL2 FLII FOXP3 FRMD8 FSTL3 GAGE10 GATA1 GCSAML GJC2 GPR101 GRINA GRM2 H2BC12L H2BC3 HAL HEATR9 HES3 HIRIP3 HRH4
IGF2BP2 IGFBP7 IL11RA IL21R IRX5 ISLR2 KCNA6 KCNH1 KLK11 LAIR1 LAMB4 LAX1 LBHD1 LDLRAP1 LIN28A LOC124903233 LOC124906892 LRRN4 LY6L LYL1 LYLDT1 MADCAM1 MALL METTL24 MMP10
MORN5 MPIG6B MS4A4A MS4A4E MTHFR MTMR11 NAPG NAT2 NCKIPSD NFATC3 NLRP14 NNMT NRAP NRGN NTSR2 NUDT18 NUPR1 OC90 ODC1 OLFML1 ONECUT1 OR2AT4 OR52A5 OR8A1 OTULINL
PARP10 PCDHA11 PCED1B PCNX2 PDLIM3 PGS1 PHACTR3 PIP4K2A PKP1 PLSCR3 POSTN PRDM15 PRMT3 PRRC2B PRSS37 PTPN20 PTPRU PYM1 RASAL3 RASGRP3 RHOXF2 RIC3 RIIAD1 RNF227 ROPN1L
RORC RSPH6A RSPO1 S100A2 SAMD11 SCAI SCIMP SLC22A13 SLC24A4 SLC37A4 SLC39A12 SLC52A1 SLC6A2 SMIM5 SMTNL1 SNX20 SP100 SP140 SPAG6 SPEGNB SPINK9 SPTLC3 SRGN STAP1 STEAP4
STMND1 SULT2B1 SWI5 TAF7L TBC1D26 TBXA2R TCAF2 TDRD10 TEX46 TEX48 TFAP2A TGM6 TM4SF20 TMEM202 TMEM253 TMEM52B TMIGD2 TMPRSS3 TNS2 TRIM74 TUBA3D UBE2L5 UCN3 USP20 VAV1
VSX2 WASHC5 ZAP70 ZAR1L ZNF236 ZNF575 ZNF682 ZP1
